Organism: Homo sapiens
Source: Harmonizome dataset LINCS L1000 CMAP Signatures of Differentially Expressed Genes for Small Molecules
Set type: small molecule perturbation
Association: gene-small molecule associations by differential expression of gene following small molecule perturbation
Measurement: gene expression by L1000 assay

Increased expression (60):
- 1060P11.3
- ACKR3 (atypical chemokine receptor 3)
- ARHGAP32 (Rho GTPase activating protein 32)
- ATP9A (ATPase phospholipid transporting 9A)
- C2CD5 (C2 calcium dependent domain containing 5)
- CAST (calpastatin)
- CCNG2 (cyclin G2)
- CD24 (CD24 molecule)
- CDK5RAP3 (CDK5 regulatory subunit associated protein 3)
- DIAPH2 (diaphanous related formin 2)
- DKK3 (dickkopf Wnt signaling pathway inhibitor 3)
- EIF3F (eukaryotic translation initiation factor 3 subunit F)
- EIF3L (eukaryotic translation initiation factor 3 subunit L)
- EIF4B (eukaryotic translation initiation factor 4B)
- ERBB2 (erb-b2 receptor tyrosine kinase 2)
- EVL (Enah/Vasp-like)
- FBN2 (fibrillin 2)
- FCGBP (Fc gamma binding protein)
- FEZ1 (fasciculation and elongation protein zeta 1)
- FXR1 (FMR1 autosomal homolog 1)
- GOLGA8A (golgin A8 family member A)
- GPR137B (G protein-coupled receptor 137B)
- GRN (granulin precursor)
- H2AC25 (H2A clustered histone 25)
- HBP1 (HMG-box transcription factor 1)
- HSD17B11 (hydroxysteroid 17-beta dehydrogenase 11)
- IGBP1 (immunoglobulin binding protein 1)
- IGF1R (insulin like growth factor 1 receptor)
- IGFBP7 (insulin like growth factor binding protein 7)
- KLHL24 (kelch like family member 24)
- LETMD1 (LETM1 domain containing 1)
- LTA4H (leukotriene A4 hydrolase)
- MAFB (MAF bZIP transcription factor B)
- MAP2K5 (mitogen-activated protein kinase kinase 5)
- MARCKSL1 (MARCKS like 1)
- MTA1 (metastasis associated 1)
- MXI1 (MAX interactor 1, dimerization protein)
- MYC (MYC proto-oncogene, bHLH transcription factor)
- NOP53 (NOP53 ribosome biogenesis factor)
- NSG1 (neuronal vesicle trafficking associated 1)
- PAN2 (poly(A) specific ribonuclease subunit PAN2)
- PCBP2 (poly(rC) binding protein 2)
- PDLIM1 (PDZ and LIM domain 1)
- PGLS (6-phosphogluconolactonase)
- PNRC1 (proline rich nuclear receptor coactivator 1)
- POLR1D (RNA polymerase I and III subunit D)
- PRKCQ (protein kinase C theta)
- RIN2 (Ras and Rab interactor 2)
- RPL15 (ribosomal protein L15)
- RPS11 (ribosomal protein S11)
- SAT1 (spermidine/spermine N1-acetyltransferase 1)
- SH3BGRL (SH3 domain binding glutamate rich protein like)
- SMAD3 (SMAD family member 3)
- SNHG32 (small nucleolar RNA host gene 32)
- SPATA20 (spermatogenesis associated 20)
- ST6GALNAC2 (ST6 N-acetylgalactosaminide alpha-2,6-sialyltransferase 2)
- TPP1 (tripeptidyl peptidase 1)
- WASL (WASP like actin nucleation promoting factor)
- ZHX2 (zinc fingers and homeoboxes 2)
- ZNF91 (zinc finger protein 91)

Decreased expression (58):
ACLY, ACOT7, AQP3, ASNS, ATAD2, BST2, C3, CALCA, CDC25A, CDC6, CDKN3, CKS1B, COL3A1, CPM, CXCL2, CYP1B1, DHCR7, DNAJC9, DTL, EBP, ENO1, EREG, GINS2, GLIPR1, HSPA8,
ID1, IER3, IFIT1, IMPA2, ISG15, LRRC59, LTF, MALL, MARS1, MCM10, MYBL2, NME1, NPR3, ODC1, PGC, PNP, POLE2, PSMC3, RFC3, RRM2, SDC2, SLC7A5, SQLE, STIP1, TAGLN2,
TFRC, TK1, TSPYL5, TUBA4A, TUBB6, TUBG1, UBE2S, USP7

Set: BRD-A45498368_WYE-125132_MCF7_24_h_0.04_um
